# CPC012 MCF7 6H-BRD-K04534322-10.0

Organism: Homo sapiens
Source: Enrichr library LINCS L1000 Chem Pert
Set type: genes differentially expressed after treatment with a drug or compound
Resource: https://clue.io/

Up-regulated or higher (22):
AGO2, B9D2, HSD17B11, ADH5, ANK2, PDE6G, MAP2K2, DKFZP434A062, ZNF287, DNAJC6, MARS1, LSM14A, DTL, SMNDC1, MEIS3P1, SLC25A4, EI24, NOTCH1, ECD, NBR1, PTGDR, FBXL12

Down-regulated or lower (10):
- WASHC3 (WASH complex subunit 3)
- B3GNT1
- DDX5 (DEAD-box helicase 5)
- HNRNPDL (heterogeneous nuclear ribonucleoprotein D like)
- PHGDH (phosphoglycerate dehydrogenase)
- IGFBP3 (insulin like growth factor binding protein 3)
- CCDC33 (coiled-coil domain containing 33)
- NOP14-AS1 (NOP14 antisense RNA 1)
- DDOST (dolichyl-diphosphooligosaccharide--protein glycosyltransferase non-catalytic subunit)
- ARHGAP25 (Rho GTPase activating protein 25)
